# BRD-A85860691_chaetocin_A375_24.0_h_0.08_um

Organism: Homo sapiens
Source: Harmonizome dataset LINCS L1000 CMAP Signatures of Differentially Expressed Genes for Small Molecules
Set type: small molecule perturbation
Association: gene-small molecule associations by differential expression of gene following small molecule perturbation
Measurement: gene expression by L1000 assay

Increased expression (152):
1060P11.3, ABCC1, ADM, AKR1B10, ANKRD10, ANKRD12, ARPP19, ASNS, ASS1, ATF3, BDH1, BIRC3, BLNK, BTG2, BTG3, C21orf91, CA2, CCL20, CCL8, CCN1, CD38, CEBPG, CEP15, CHI3L1, CHMP1B,
CHMP5, CLEC2B, CLEC5A, CLGN, CRABP2, CXCL10, CXCL11, DACH1, DDIT3, DENND1A, DEPP1, DUSP1, DUSP5, EGR1, EPAS1, FCGR1BP, FEZ2, FHL2, FOSL2, GADD45A, GADD45B, GAS6, GEM, GLA, GOLT1B,
GPNMB, GSE1, H1-2, H2AC6, H2BC12, H2BC12L, H2BC5, H2BC6, H2BC7, H4C8, HBEGF, HDAC9, HIVEP1, HMOX1, HPGD, HPSE, HSPA6, ICAM1, IER2, IER5, ISG20, JUNB, JUND, KLHDC10, KLHL24,
KLK10, LAMP3, LGALS4, LIMK2, LMO3, LSG1, MAFF, MCTP1, MDK, MMP1, MMP9, MS4A4A, MSLN, NAXD, NCF2, NELL2, NFKBIA, NUPR1, ODC1, ORM1, OSER1, P2RX4, PDGFA, PEG3, PIK3CA,
PLA2G4A, PMAIP1, PON3, PPP1R15A, PRPF3, PTP4A1, PTP4A3, PTPN2, PYCARD, RAB32, RAP1GAP, RARRES2, RBKS, RCBTB2, RELB, RGS16, RIOK3, RNASE1, RNMT, RSAD2, RSL1D1, RSRC2, RUBCNL, S100A8, S100A9,
SAMSN1, SEH1L, SERPINA1, SERPINB2, SFRP4, SLC7A11, SNAI2, SOCS1, SOD2, SQLE, SS18, STK26, STX4, TDO2, TM4SF4, TMPRSS3, TNFSF4, TPM4, TRIB3, TYMP, VEGFA, WT1, WTAP, YWHAE, ZFP36,
ZNF331, ZNF423

Decreased expression (237):
AASS, ABCA8, ABCD3, ABHD2, ABLIM3, ACSL3, ADD3, ADGRG6, ADH5, AKAP7, ALCAM, ALDH1A1, ALDH1A3, ALDOC, AMACR, AMD1, ANXA7, AP2B1, APOD, ARHGEF10, ARHGEF40, ARHGEF6, ARL6IP5, ASH2L, ATP2A2,
ATP6V0E2, B3GNT1, BACE2, BASP1, BEX3, BNIP3L, BTBD3, BTN3A2, C1QTNF3, C3, CALM1, CAMK2G, CAST, CAV2, CCND1, CCNG1, CD44, CD59, CD74, CD81, CD99, CDH19, CDH2, CEACAM5, CEMIP2,
CHPT1, CLSTN1, CNP, COG2, COL1A2, COL4A1, COL4A2, CPOX, CPS1, CSGALNACT1, CTDSPL, CTSC, CXCL14, CYTL1, DAG1, DDIT4, DNM1, DNMT3B, DPY19L1, DPYSL2, DPYSL3, DUSP4, ECI2, ECM1, EDNRB,
EHD3, ELK3, ENO2, EPB41L2, ERBB3, ERLIN2, F2R, FBLN5, FBN1, FERMT1, FGF13, FHL1, FSTL1, FXYD3, FXYD5, G6PC3, GALNT12, GLB1, GLRX5, GNAS, GPD1L, GPM6B, GSN, HEG1, HLA-DMA,
HLA-DPA1, HLA-DPB1, HLA-DRA, HLA-DRB1, HLTF, HMG20B, HMGA2, HSPB8, IFITM1, IFITM2, IFITM3, IGFBP3, IGFBP7, INPP5F, ITGB5, ITIH5, JADE1, JADE2, KANK2, KCNN4, KIAA0232, KRT18, L1CAM, LAMB1, LAMC1,
LASP1, LBR, LEPR, LGALS3BP, LMO2, LOXL2, LPCAT1, LRP4, MAPK1IP1L, MAPT, MARCKSL1, MEGF9, MGP, MKNK2, MMP16, MMP2, MOK, MPZL1, MYH10, NBL1, NDN, NDRG3, NES, NOTCH2, NPY,
NRP1, OSBPL8, PACSIN3, PARP4, PDLIM2, PEBP1, PGM1, PHLDA1, PITPNC1, PLAT, PLEKHA5, PLLP, PLP1, PMEPA1, PODXL, POLE2, PPP1R3C, PROM1, PRSS23, PSIP1, PTCH1, PURA, PYGB, QDPR, QPCT,
RARRES1, RASA1, RBPJ, RBPMS, RDH11, REEP5, RETREG1, RHOBTB3, RNF128, RPS6KA1, S100A11, S100A6, S100B, SCD, SCP2, SEL1L3, SEMA5A, SEPTIN11, SEPTIN8, SERPINA3, SERPINE2, SET, SLC1A1, SLC22A5, SLC26A2,
SLC4A4, SMARCA1, SMS, SORBS3, SORD, SORL1, SOX10, SPARC, SPOCK1, SRPX, STK32B, STOM, SUCLG2, TACC1, TCN1, TGFBI, TGFBR2, TGM2, TIAM1, TIMP3, TIMP4, TMED10, TMEM50A, TMX1, TNS3,
TPM1, TUBB, TUBB4B, VCAN, VCL, WDR1, WIPF1, WWTR1, XPO7, ZCCHC24, ZMYND8, ZNF512B
